Screen: Increased/decreased drug resistance in A-549, JQ1 1 µM (part 2 of 4)
Species: Homo sapiens
Database: BioGRID ORCS
Description: Authors screened for genes whose loss conferred resistance (positive beta score) or sensitivity (negative beta score) to JQ1
Cells: A-549 (Non-Small Cell Lung Adenocarcinoma Cell Line)
Setup: Drug Exposure, 14 Days, JQ1 1 µM
Phenotype: response to chemicals
Library: GECKO v2 (CRISPRn, knockout, Cas9)
Format: Pool, positive and negative selection
Genes scored: 14543
Analysis: MAGeCK-MLE
Hit criterion: Score.2 (FDR) < 0.05
Study: Gobbi G (2019), PMID 31406246

Hits, continued:
CBFA2T2, PPP1R8, SLC22A4, SEC16A, SEM1, DNAJB13, MRGPRX1, CSN1S1, DUSP26, H2AJ, SPMAP2, CLIC2, SORCS1, MC2R, ANKRD27, TCEAL6, NEB, LPP, OR10H1, ZNF679, DEFB107A, MRPL9, JADE1, MIR3131, LINC02902,
ISYNA1, ZNF280C, LRRC58, OR13C2, TINAGL1, BLOC1S3, UBE2A, RBM44, SNCA, NPVF, PSTPIP1, TOB2, ARHGAP27, E2F7, FOXD4L5, DDX47, OR10H3, CTDSP1, VPS37C, ATP13A4, LBX2, KLHL3, XKRY, GPR87, MAGEB17,
WNT9B, PRPF6, GLCCI1, MIR1-1HG, TJAP1, OR51E2, MIR7154, POPDC3, OR52A5, CYP2R1, SNRNP35, LANCL2, HEMGN, SHISAL1, CCDC169, NFATC4, CPQ, CMTM3, MRFAP1L1, CBLN3, CFAP141, TSEN54, NUDT9, TAAR2, SPATS1,
CCDC28A-AS1, DDI2, CA10, IGF2R, RUSC2, SH3BP4, KYAT1, TSLIG3A, ZSWIM4, ARID2, ROR1, NTS, ARMCX5-GPRASP2, NRDC, TMEM38A, NEU1, LGALS8, LRRC8D, NMNAT3, CES4A, SEMA4B, TMPRSS11A, OCM2, LARP1B, DUS3L,
NOS3, GPD2, TMEM259, OR51I1, ATP2B4, FTH1, DNAJC18, SLC10A7, MC4R, SCEL, SPATA18, TIMP1, RUNX1T1, TFEB, GLIS1, ZNF518A, GFAP, SPNS1, ADRA2C, EML5, GZMM, ACOT13, MIR7846, DPYD, RRAGD,
MYADM, PLD3, TOM1L2, HDIP1, FBRSL1, MIR149, OR10T2, SLX9, CDON, PLAC1, ZNF484, ITGB4, APOL1, TBPL2, DNAJA2, SLCO4C1, NAIP, PPARG, LMNB1, USP17L1, HMGCR, NPTX2, DCLRE1A, CD5, PDE7B,
ERVV-2, PARD3B, MND1, DSN1, TAS2R41, OR2C1, TACC2, ZNF628, MIR875, HAO2, MPP3, C19orf18, SEPTIN6, PRKACA, H2AX, CHPF2, PRDM2, SRMS, GLB1L3, TOM1L1, CLSTN2, SLC5A11, ALDH3A2, RACGAP1, FAM47A,
ZDHHC21, OR10AD1, SNAI3, INPP5F, MEI1, ASB9, FANCB, TRPA1, KRTAP20-1, DNAJC10, CFAP61, MIR301B, RNASE3, PRELID3A, CALB1, ZNF136, TMEM95, DHPS, RCSD1, UBE2V1, MX2, SLC66A1LP, FSCB, TLR6, CDK2AP1,
CNR1, VWF, THOC5, MIR181D, RNF32, SLCO5A1, PIK3C2G, BBIP1, ACSBG2, TPPP3, MIR30A, CD302, DNAJA1, FNDC3A, CCDC74B, ZNF705B, SOX9, AIG1, CLINT1, MYO5B, SMAD7, MTR, GRAP2, H3-4, CDC42BPB,
PTPN18, ABHD6, ADGRB2, CTC1, CFHR5, RAD23A, MIR519E, RAB4A, AQP8, MIR7849, ACSM2B, SNRPB2, ADCY1, MIR1915HG, PSMD9, MIR6788, NAA10, ZNF527, TOX, MIR369, LIPN, ZNF830, TMEM26, MYO19, MGAT4C,
FBXW12, TEX38, MIR4518, OR4C6, ZNF519, RHOXF2, ATCAY, SMIM3, RASSF1, SAMD4A, MIR582, SMCP, CLEC12B, 100616448, MIR759, CD1B, SSBP1, MIR6080, BZW2, EXD1, MST1R, MAGEA3, CCDC28A, MIR6733, PLSCR1,
ATP4A, DHX37, AMBRA1, ORMDL2, GCC2, ZGLP1, OR10R2, CRLF2_X, TMEM114, BUD23, GNAT2, MIR607, CNTN3, MAML2, WDR5B, TMPRSS4, PAXBP1, SLC39A1, EDNRB, EPHA8, IRS2, SLC9C1, MIR4284, WDR91, ARFIP1,
TGFB1, DNAAF6, INO80C, OR5T2, TNFRSF4, PICALM, MIR612, SLC49A3, KANSL1L, CNTN2, DPM1, MIR3612, DSG2, MIR4767, MIR662, DEPTOR, CHRND, CYYR1, TMEM229A, SLC2A7, BTG4, RAB30, C19orf44, ZNF268, ARHGEF9,
STON2, PLPP3, BOD1L2, HUS1B, MIR101-1, EPM2AIP1, MIR3121, ZNF90, MIR411, CMC4, MIR649, MIR4515, MIR4502, MIR4526, MIR329-1, MIR1250, MIR4670, MIR103A1, MIR4534, MIR1293, MIR378C, MIR4427, MIR129-1, MIR194-1, MIR6874,
MIR548M, MIR412, MIR6754, MIR4457, MIR5701-1, MIR4653, MIR6726, MIR302E, MIR331, MIR4744, CARNMT1, MIR3124, TRMT61A, SLC16A4, MIR4517, RBPMS, MIR421, MIR4533, C8orf89, MIR653, GK2, PTTG2, MIR6890, TNFSF4, SLC38A6,
CCNG1, MTERF2, TTC22, SLC22A31, TSHZ2, MIR8089, NOVA2, CHD5, SLC6A15, DCAF12L1, ANKRD29, PCYT1B, MON1B, PHF11, MIR4319, GPHN, HEXD, TRIM27, MSX2, SRPK1, LTN1, TBL3, SLC44A1, SOHLH2, FIGNL2,
IFT140, DSE, AGA, CYP2C18, C9orf78, RPS16, KRTAP26-1, RIPOR2, PCSK2, RHAG, LUM, HIBCH, SPP1, CPN1, HSPB3, CPS1, STPG1, ASMTL_X, URB2, MIR205, SIM1, PLRG1, UBE2D3, SLC25A34, ITPR2,
LDOC1, MIR600, PABIR1, RHBDF2, SLC25A44, PEX26, OBI1, MIR3920, AMPD2, C19orf81, TTLL3, ACHE, E2F5, KDSR, MIR4269, AAGAB, MMRN1, SEPTIN10, YPEL1, UQCC5, MIR4271, UBAP1, BRCA1, FZD8, TAOK3,
SAGE1, PLA2G12A, GRIK1, COA7, LCE1B, EIF2AK4, LRCH2, MLEC, MIR762, ITIH2, SYNGR1, MIR548C, ZNF101, SAMD13, MIR4268, PRSS37, GPR65, RMI1, MLC1, IFNA5, MIR3659, TMEM41A, SPAG5, NDUFS3, STAT4,
SUSD6, CST3, ICMT, CAP2, CLEC4F, PARK7, MCM3, BLTP1, STIM1, LETMD1, ATP6V1G2, STOM, C8A, FOXJ3, TVP23C, COG6, ZNF765, PANK3, MIR548A2, PHTF2, MSH4, PDX1, CWF19L1, TRMO, GFPT2,
MCUB, EHMT1, MIR3976, INSRR, MIR569, TPH1, DEFB135, PPP2R5C, TSG101, SLC2A14, ZNF383, HMCES, SYT5, SSPN, NBEAL2, TEX101, RBPJL, C7orf57, CDYL2, ITGB5, CNTNAP2, RAVER1, GTF2A2, TUBB1, HSPB6,
AOC2, LSM11, CNP, CHD6, DCC, RNASEH2B, CHCHD3, ADAMTSL2, USP18, FBXO42, PALM3, UPK3B, SPATA2L, PAM, SULT1C3, CCDC33, PCSK6, ANXA7, ANAPC2, NLRX1, ZW10, USP30, GPR148, BICRAL, KCMF1,
TCP10L, TIGD7, BDKRB1, EFHD2, SLC16A11, MIR126, GALNT15, SSMEM1, SLC5A9, C19orf73, TEX13A, ASIC4, GABARAPL1, SNX15, MIR5100, RPL35, GH1, GPR101, ZSCAN29, LRRC49, MORN2, TRMT2A, FOXJ1, MRPL43, ANXA4,
DALRD3, MIR5002, PPIL6, TARS2, TRIM8, CREB3L4, MIR378I, MFRP, DMRTC1, C14orf132, USP15, CYSTM1, OR2M7, CD83, TOM1, SARS1, ZNF211, RNASEH2C, RIOK3, GNRHR, ENTPD1, RSPH14, SHTN1, MIRLET7A1, VSIR,
S100A1, CNN3, ATG16L2, MYO1B, ACAA1, TPRX1, WHRN, CDK14, BPIFB4, NRK, KDELR1, ACOT11, GIPR, ZNF560, EPYC, ATP6V1E1, RASSF9, CCDC28B, GPR68, MIR6800, PTDSS2, PLCH1, MIR665, MIR6875, TBC1D28,
NUP160, SLC34A2, LIPC, PKP4, UBB, SFXN1, MRNIP, MIR6752, COL15A1, MIR583, ABCA8, ARL14EPL, NUDT11, HYAL4, RASSF6, ZNF441, MIR5688, FEZF2, TFDP2, WDR6, PAM16, CSPG4, OPRL1, ZNF83, EBI3,
TTC5, PDP1, DLL1, ZSCAN5B, MIR4778, MIR3663, OR52K1, RAB7A, ANKRD23, HADHB, DDX4, MIR4736, SHOX_X, CYB5R1, TMEM120B, CD24, SCGB2B2, MDFIC, ADARB1, SPATA46, MIR3913-1, BMX, RASAL2, IFT46, SCNN1D,
MIR3618, PRR16, CDK11B, NPPA, CEP44, SFXN5, COG7, OR52E2, PFN3, CDC50A, DTD2, ENOX1, RYR2, MIR4691, CARD19, BTN3A1, COPZ2, GNAO1, PPM1A, OR5M8, AXIN1, RTN4R, NXPH2, PTPRK, HSF5,
CEBPB, CKAP4, MCEE, IP6K2, PAK3, H1-7, ATP6V1G1, NUDT18, CHD8, KCNH3, PPID, BCKDHB, ZNF233, C8B, LRAT, GUCA1A, IRF2BP1, LINC03106, FAM241B, MSI1, TPCN1, TMEM8B, PURG, FOXB2, HIVEP1,
SCARF2, GADD45A, MNT, CYSLTR2, TCERG1, SLC25A38, UQCRHL, RABAC1, MALL, TAP1, SLC25A23, DPP9, MAGEA1, RC3H2, ATG14, MIR6772, SSR3, ANKRD26, SLC1A6, PRKCQ, SRP9, ZNF572, SLC30A9, CNBD1, SLC16A5,
ANP32E, MIR3622A, GRK1, GCSAM, DOCK9, ZNF475, MUCL3, CBX1, CXCL6, SLC5A7, MIR6769A, BICD2, NME9, D2HGDH, TRIM11, MIR183, NUP214, OR8U1, MBLAC1, NF1, CHKB, SKP2, USP5, CACNB3, HOXA1,
STATH, PPP1R13L, STAP1, CACNA1B, MACROD1, PEF1, PACRGL, MTMR8, PTX4, HNRNPUL2, GZMB, ZNF224, KIF16B, BKGD, SLC26A11, OR10A7, MIR941-1, SPECC1L, CX3CL1, SLC52A1, MIR4768, MIR572, OR5A1, TH, SLC2A11,
RMND1, ZNF256, GATC, GPX6, MAPK9, UCMA, TNFSF13B, SESN2, TDRD1, VTN, ZFP2, CBX8, KRT6C, CHTOP, MIR4672, EPPK1, KHDC4, C19orf25, FLRT2, CD1C, MIR5090, FNIP2, NFIB, ALG5, LIMS3,
PUS3, MIR3677, VPS39, CSTPP1, RBBP7, TPD52L1, BIRC2, SLC25A12, EXTL1, ALOX12B, VASH1, MLLT3, STOX1, PLCD3, MIRLET7F1, PPEF2, OPA3, COG2, MTMR3, ADAMTS12, TM9SF2, RPLP0, MIR432, HROB, PTGES2,
TCTA, MIR548AT, DNAH6, OR8K1, CST9L, SUSD2, OTOF, MIR7112, MIR128-2, ZNF257, TRPM6, PGM5, ZNF556, MAPK4, SERPINB4, MIOX, LCE3D, FXR2, SSB, KRT76, CTSE, TAF4, ZNF286A, ARHGEF5, ZNF394,
CSRNP2, MORC2, C8orf48, TRIM33, CASTOR2, MFSD2A, LAMB4, SOX17, TMTC2, ADORA2A, KRTAP10-12, ACTRT1, TRHDE, VPS9D1, MIR6757, MIR6766, NMS, MYOM1, ZBTB33, ZNF300, UBXN11, TMEM40, OR5J2, WDR59, WNT2,
MIR576, GNS, KATNAL2, MTOR, CEP170B, ITGA2B, TRPC5OS, MIR509-1, ZBED6, USP26, TMEM102, COL5A2, OR1E1, KCNC1, IFNLR1, NOL7, UAP1L1, GBE1, FGF23, ASB15, RCVRN, ABCC8, KCNN1, DYNLT2B, CBR1,
PRAMEF2, MIR6792, ZNF844, CLN8, MTCL3, SRCAP, CIP2A, AAAS, CYP7B1, L3MBTL1, PAIP2, PNMA5, ABLIM1, IQCF1, SKIC2, G6PD, HNRNPD, TSPAN8, RYK, TRPM3, PDSS1, MAGEC3, PPFIA4, ULBP1, TTC9C,
DBH, GNB3, RAB3IP, SYT11, MCRIP1, PPOX, PNKD, LETM2, CPSF3, ATP13A5, LST1, MIR563, SEPTIN5, AGFG2, LINC02903, NTF3, NUDC, INSC, PEMT, PLD4, ATG9A, PGBDF, ZNF214, ZSCAN1, VSTM4,
NAALAD2, C2orf69, MYO5A, MAP3K3, PPIP5K1, PPP2CB, PHF2, MIR6871, TOMM6, ALDH5A1, MCOLN2, AP5Z1, SNX7, PPP4R2, HS3ST5, MIR5690, MELK, OR6Y1, SLC39A8, MIR9-1, EIF4A3, USP17L8, KLHL30, TBC1D13, CLPB,
OR9K2, NGB, CFL1, CNOT1, VIPR1, CDR1, TDRD12, RNF19B, SHQ1, TMEM268, WNT8B, SLC25A21, CD36, ELOC, FAM53C, HSDL2, ZBTB3, CENPL, ZBTB7A, MIR525, LZTFL1, DGKZ, CTXN2, ITFG1, CD300LF,
KCTD9, CNIH2, MIR5087, MIR542, CDK5R1, AMZ2, MTRNR2L4, SRSF11, RABIF, HSP90AB1, TAB2, SERTAD3, CMBL, MGAT5, ATP13A3, SPTY2D1, TRMT10B, PDCD2, IQUB, PLEKHF2, GATD1, YOD1, CPSF2, CELA2B, CEP57,
CERS1, MIR1248, VCPIP1, C2orf15, EVX1, PTPRU, UBE2E1, ZKSCAN7, PLK1, APOBEC3C, GLI3, UGGT2, MIR491, ZIC5, GRIPAP1, PRDM4, MIR10A, POGK, ZNF420, ESF1, C6orf163, CARS2, SH2D4A, KYAT3, MAEA,
MSRB3, LIPA, PLCZ1, RNF183, CREB3L3, QSER1, OR13F1, LMOD2, LIPK, CD99_X, MIR608, HBE1, GUCA1C, DNAJB2, VPS26B, MIR503, ZNF836, MIR551B, BRPF3, WHAMM, PCDHGB4, LINC03041, GNAS, CLEC17A, STXBP5,
RGCC, IL20RB, DYDC1, LPL, NDEL1, MUC2, OTUD1, TTC38, HOXA5, MBNL3, TESMIN, C1orf54, TRIM45, OSBP, MEIOB, ACTL7A, FER1L6, ZNF579, PIP4P2, VAX1, CALCB, ABCA4, UBE2W, GRM8, GPAT3,
ATF6, NDUFB10, SLC16A3, RESF1, EFNA2, SH3KBP1, HGC6.3, ADCY4, CNOT6, SHLD1, FBXL14, ZNF536, FAM168B, MED25, SPTBN1, UBE2D1, CCDC59, FBXW9, AMACR, MBD6, TLDC2, MIR7155, ARL1, ZBTB47, ADA,
PRP4K, MIR4478, SRC, PLPP6, POLD1, GPR20, ESPN, ATMIN, SMIM20, STK32B, SH3D19, GIPC3, APPBP2, SESTD1, EVA1A, TGFBRAP1, RAB26, SLC39A10, MARCHF6, DCANP1, MIR5582, NRG2, MIR4273, ABCF3, GAA,
FUNDC1, MIR3919, MEIOC, OR1N1, KLHL32, ASPHD2, GAMT, CUZD1, MCCD1, CD14, PRKD1, ZMYM1, CTXN1, PSMB8, KRTAP24-1, TRAPPC3L, VAT1L, DPH1, TENT5D, PCDHB12, SLC35A3, OVOL1, CEP120, LIPF, HNRNPA2B1,
MIR1538, DCAF4L2, MRPS17, MIR4423, MIR1243, PRSS50, PCDH10, P4HA1, TMEM60, MACROH2A1, LMAN2L, GIT2, KRTAP19-8, KANSL3, PXYLP1, TBC1D10C, NXF5, DCTN3, AMN, PTMA, HLA-DPA1, LRCH3, EIF4H, CISD2, SNED1,
HS6ST3, ZFP57, TVP23B, UBALD2, FKBP3, ATP5MF-PTCD1, F9, MIR6808, MIR6774, PTPN5, OR8B8, RAPGEF4, PITPNB, TNFSF12-TNFSF13, TNFAIP8, CCNO, MNX1, COL1A2, GLRA1, FANCL, PRG2, DZANK1, COL4A4, DEFB1, SLFN12,
TTPA, SPDL1, MAFB, CRBN, CERCAM, GCNT2, BTNL9, IFI44L, RAB19, ZNF544, OGFOD1, KCNK2, RAB27B, KCNQ2, C1orf198, ZNF703, PAQR7, GALK2, OSGIN1, MIR450A2, SLC29A1, NPY, IL6R, MIR374A, ZFP14,
DUSP8, FLOT1, ESR2, OR2J3, HERC3, BCL2L2-PABPN1, PPARGC1B, SYN1, ABCB1, CCN3, SLC23A1, DCUN1D2, CUL3, DUSP28, ABCG1, KPNA3, HAUS8, C2orf80, DEFB105A, UNC119, BABAM2, RXRG, OR8D4, ATP2C2, AGR2,
MIR3689B, NR1D2, HDAC4, BOC, H2AP, ZNF845, AIMP2, GLTPD2, CKB, MIA2, PRRC2C, OR5K4, NEK2, TBC1D15, CNNM2, FGF11, GALK1, IPO11, MIR3606, GPR50, KCNAB3, ABCB9, MAG, ZNF512, CLDN24,
MIR631, PLEKHN1, OR1C1, PRKRA, LMBRD2, PGK2, DCTPP1, UBE2F, RETREG2, MIR8080, JMJD4, NIPAL4, TIGD4, CSN2, PMEL, RPSA, CCNE1, WDCP, DEFB110, FBXO24, HHIP, TTLL7, TRIM16L, BCDIN3D, ZRSR2,
RPUSD1, ACO1, KLF7, UPK1B, MIR3940, SAXO4, MED13, AGO2, IL7R, EPHA10, PGLYRP1, SORL1, MIR1226, MED20, NDUFAF8, OR5L1, CCDC60, MT1A, RPRD1A, SRPRB, MIR5189, RFX2, CCDC9B, DIS3, OGN,
FRG2B, SPATA31C1, KRT4, CNOT8, NOXA1, PDK1, KRT33A, KRTAP11-1, UMODL1, PIGV, ADPRS, CCDC117, PPM1G, ATXN7L3, SCD5, MIR507, AFP, MMP24, CREG2, MIR6770-1, WARS1, PAQR6, COG5, OR51B4, MIR6775,
WDR20, UBQLNL, BIN2, LAMTOR1, SKIC3, EPS8L3, CHIA, ALMS1, GPR183, CARNS1, DGKQ, MATCAP2, DENND4A, ARMH4, SPANXN1, C6orf52, MIR378D1, GABRE, AKR1A1, AKR1B1, OR2T27, KRT222, NTNG2, A3GALT2, NME8,
MARCO, FGF16, POM121L12, VN1R4, OR7A17, ETS1, CCDC69, PLAAT2, TMEM239, TMED7, STK24, MIR302C, SOS2, FAHD1, CACNA1S, SPCS2, PRUNE2, SAXO1, GSTM4, CANX, SERPINE1, DHX30, MIR7161, SELE, LHX3,
AURKC, PPWD1, RAD52, GGA1, MRPL13, SEMA7A, SRRM2, ATP6V0B, GPAT2, IRF8, SCML4, MYOZ3, SLC61A1, NOPCHAP1, OR2A25, OR51T1, COX6C, SERPINA1, LIAT1, ATP6V1H, CBR3, TYR, HRAS, DOCK11, HMOX2,
PTGS1, FDXACB1, KIN, LRRC4B, MPDZ, ERG28, NCK1, RPS3A, DHX38, THEM5, EYA1, TXNRD3, ADGRL1, CIDEA, MYC, NR1I3, SLC7A11, MRPL52, L1TD1, YPEL4, NDUFB9, FTL, MTF1, TUBB6, GPR37,
ZNF503, SEMA4D, SCAMP1, MMD2, MIR7855, PDLIM2, ADGRL4, ST8SIA5, TIE1, ESRRB, POLR2I, ZNF431, ERF, SPTBN5, IGSF10, NOS1AP, ZNF292, FPR2, MIR876, PTBP3, RPS13, PIGR, TAOK2, ECHDC1, SLC44A4,
C1R, APTX, PRKAR2B, TMOD1, CATSPERG, PIWIL2, IGF1, RTP3, MIR1244-1, CTSK, ATP1A3, MIR4253, PSG4, PITPNC1, DYNLRB2, DAPL1, NOL4L, ZNF497, THBS1, ANKS1A, MIR3658, PLXNB3, EXO5, MIR3165, MARK4,
PIK3R1, PPP1R14A, HSD11B2, EDA, VCPKMT, NKAIN3, SLC22A1, SMARCD3, TRAIP, GNG10, UCP1, CSRP2, MIR320E, LIX1, MIRLET7G, ZNF16, CRNN, MED10, RDM1, MIR553, RBM4B, TMEM245, CHD9, PXDC1, PER1,
ZNF543, RWDD2A, DCAF6, MIR362, CAMK2A, MIR219A2, ZBTB16, CEP250, ERAS, SLC2A3, SIX2, MPDU1, RHOT1, ITGB1BP2, ZRANB3, PEX14, CYP2S1, DDIT4L, BTBD1, MIR4689, MIR6857, LRRC19, ZSWIM1, DAND5, DMKN,
ACSL6, CASQ2, LONRF3, MIR760, OSBPL7, MIR4494, STX12, MIR3175, MIR8062, UCHL1, SNAI1, EPOP, RPS29, MTERF4, SHB, FOLH1, TMPRSS7, QARS1, ARFGAP3, FAM185A, ADAMTS10, SRSF7, AKR1E2, PEX16, MSC,
RAMP1, PIP5KL1, MIR4681, KRTAP10-4, TTPAL, H2BC6, MIR5008, SGCA, CAPN9, NEMP1, FBXW10B, SEMA4G, HIC1, IGSF3, FGL2, CCPG1, CST1, GRSF1, ASB17, MIR139, C5orf46, HDAC3, CRYBA1, PGAP4, THOC2,
OR13H1, ENDOD1, ST14, SLC38A8, ANKRD37, MIR6856, MIR8077, SRRD, ATP1B1, CFAP107, CD109, OMA1, MAGEA2, CAMP, ADAT2, LINC02876, RABEP2, KHSRP, NAA35, AIF1L, UVRAG, GRAMD4, POTEH, IDH1, MIR606,
ZNF440, GJD3, CDH12, PSME3, MIR6836, TMEM50B, ZNF607, YRDC, FAM170B, SLC14A2, MIR4700, CALM2, CCDC8, MIR6886, THYN1, RAN, TXNL4A, GTF2E1, VWA7, XYLB, C1QTNF12, TEX11, LYZL4, CD248, HK3,
CPNE7, DNAAF2, AXL, ZC3H4, CD68, KLHDC3, CMC1, PODN, STK39, MIR4265, TFAP2E, EPHB2, BRK1, MIR513A1, WFDC8, PLPP5, MAN1A1, MIR6882, TXLNG, PSG9, ZNF382, ACKR1, SLC25A24, PLEKHA1, CHRNB1,
SNTG1, SSX3, PCBD1, NAPEPLD, MIR6814, ATP6V1A, LDLRAD2, VAV1, OR7E85BP, CLCN3, MIR4501, TAAR6, MARVELD2, SLX4, MTHFD1L, PYGM, DPPA5, MIR208B, RABGGTB, TBC1D14, MT1F, GABRB2, EIF1, LYPD8, PERP,
DNAJC15, GSE1, TRMT1L, NDUFB11, HSPB1, NYAP2, ANKS1B, FGB, CYP4F22, MIR3200, MYNN, MIR4312, TP63, OR14A16, JMY, RFC4, ALX1, CLDN15, ARSH, POP1, TBC1D2, LRRC39, RTL6, SDSL, BOLA3,
MIR6849, TSC22D1, SAP130, PF4, NPW, MIR500B, BRSK2, SYT1, CASP4, PRKCB, ZC3H7B, PDAP1, OR51B5, SPRED2, OR10Q1, OR12D3, ZFPM1, AHCTF1, MTBP, CLIC5, PDIK1L, TRAFD1, WASHC3, ZNF711, SYCP2,
LTB4R, CSNK1A1L, SULT1A1, SMPD2, OR8B2, MRAP2, KTI12, SLC19A4P, SPATS2, POLH, SSR2, CHFR, CCDC167, SLC17A3, KLRK1, ZNF730, F11R, SMIM48, FBH1, NFASC, RNF115, IKBIP, MIR891B, MGME1, MTUS1,
SH2B3, DBX2, TICAM1, DRAM1, ZSCAN2, MAGEA4, HIP1R, MIR6860, MAPK6, SPANXN5, HAUS6, FAM135A, SOX4, SCN2B, RPL3L, IQCK, MGAT4D, ZNF540, INPP4A, B3GAT2, MIR4432, C1orf50, FAM228A, MUC17, PRDX6,
MIR646, LYSMD4, VPS52, GLIPR2, ZNF24, TTF2, SEL1L, MIR4800, SLC26A7, GRID1, MIR4491, SPEN, TUBE1, TMEM106B, MIR4635, B3GNT4, TMEM263, DOC2B, MRPS14, IFRD2, UCP3, CAPZA3, MIR4433A, C1GALT1, TLR9,
SLC38A12, MIR1200, POLR2J, TIMP2, COPS7A, MYH13, KMT2E, PNMA2, FSCN1, C15orf40, MIR5187, PDE1C, SEC23B, SLC22A7, TP53BP1, SPO11, MOV10, DLK2, MAMDC2, MIR5700, SPATA31G1, C1QL3, BPIFB2, EZR, CCL3,
LILRA6, PM20D2, ALKBH1, FOXB1, TXN, MAGEB18, CYB5R5, SPSB4, MTURN, CAPS, ST3GAL4, MYOZ2, GTPBP2, MIR6071, SLC2A6, DTX2, RPS19, NCOA5, TAS1R1, CYP2U1, HYCC2, API5, FIBCD1, PRPSAP1, OR8D1,
OSBPL10, CD163L1, PCDHB16, BCL11B, TENM2, CD3G, CLPX, SMARCAL1, TMEM86A, BTF3L4, OR5H14, RTL4, RBP7, HLA-DOB, ALS2, PCDHGB6, KBTBD2, GUCA2B, OR4F15, SETD9, KIF1B, OPCML, SLC35F5, GCH1, SVEP1,
MIR92B, TMEM35A, SEMA6C, GABRP, CKMT1B, SNX25, LINC01600, RALGAPA1, ALOX5AP, MIR640, SLC39A14, TRIML2, NIPSNAP3A, KIRREL2, CENPW, CCN2, CCR10, CFAP69, DAZ1, MIR193A, MIR639, RPN2, SHH, RNF181, CEP68,
CSNK1A1, IRX6, NDUFS1, KIAA0513, ZNF621, RABL3, ZNF587, SMCHD1, WNT6, FBXL20, TEX13B, ZNF423, TTYH1, TNNI2, GPA33, OR9A2, CTAG1A, PLPP7, SDHAF4, HEBP2, LAMA4, SLC35D3, ING2, TRIM40, IKZF5,
TRIM41, NAB2, EBPL, ZBED2, CCER1, BDP1, ZNF793, PARM1, TAF4B, METTL9, UPK2, PLA2G4C, SLC19A3, SEC14L6, FBXO11, MIR6744, PNPLA1, GYS2, TMED2, LXN, OR4X2, GTSF1, MYBBP1A, UST, CEACAM16,
MIR6739, PRLHR, MS4A3, OR4C46, CLCA2, ALPK2, SCN1A, LILRB1, MIR4327, KCNAB1, TRPM5, TMCC3, ATN1, FCGR1BP, CPSF4L, MTDH, DUS2, ZNF620, CUX1, PIGX, WNT4, OR5AK2, MIR4752, SLC5A2, CRB2,
OSM, SLC25A37, KMT5B, MIR4757, GSDMB, USP17L3, OR51F1, TRAF3, MIR6505, GDE1, PRPS2, IPO4, MAP3K20, MAGEB10, ETNPPL, GADD45GIP1, MIR4298, GARIN2, MIR4777, MIR890, KLHL10, KRT15, 100616209, MIR3202-1, MIR4424,
IPPK, OR2B6, MOSPD1, EOLA2, TMEM237, ZNF837, HABP2, ZDHHC17, MIR6504, TXNRD1, IL25, MNS1, ZNF124, SLMAP, MIR1229, PALM, NLRC5, NOX4, FKRP, NLGN1, MIR487A, MIR7856, ZMIZ1, SLC24A3, HLA-DQA2,
ASMT_X, STK4, MSTO1, DDC, TMEM70, DAOA, PBLD, OR5L2, OR51D1, ACAD10, SAAL1, FLT4, C1orf74, HNRNPUL1, GTF2H1, SNCB, U2AF1L4, MIR548AU, RING1, PRAM1, MYL6B, ZFR2, PYROXD2, VEGFA, KRABD3,
SDHA, MIR4762, TADA3, MCM2, PCLO, STK38, CLEC2A, RHEB, GCFC2, ERBB3, SQLE, CMSS1, YJU2B, KCNJ16, SFTA2, FZR1, HMGXB3, FBXO27, FAM199X, PFDN2, PLAAT4, EDN3, CREM, NFRKB, SCML2,
TNFRSF9, APOM, POC5, MORC3, CLPP, SLC25A17, KIAA1143, ADGRG3, HOXB9, BCKDK, TMEM119, C1QL4, LRFN2, CAPZA2, MIR504, SLITRK5, MAP3K6, IFT172, MIR125B1, KRAS, DELEC1, ALDH16A1, COA3, TRPC4AP, CRYBA4,
PARL, PIK3R5, VPS29, MLL4, GTF3C5, FKBP4, VOPP1, PTGDR2, DRC8, ZCCHC8, KRTAP23-1, GPRASP2, ST20, RBBP6, ALDH3B1, KCNH7, ANO5, KRTAP10-11, PNOC, SP100, DHX29, C1orf21, GARIN6, HSPB9, TAL2,
IL21, SEC24B, MSL1, PANX3, OR5AU1, BCL9L, AZGP1, NFE2L2, SLC22A25, SLC6A11, CELA1, MCM3AP, OR4N2, EPRS1, NET1, ATXN3, TMEM229B, STAU1, AHSA2P, UPF2, TEC, POU2AF2, CNOT4, DCTN5, MIR5003,
DERL1, SUPT5H, C6orf62, CMAS, SPANXN2, MIR16-2, AS3MT, DDX49, DUSP16, GATAD2B, CYB5R2, NFKB1, RPH3AL-AS1, RIN3, NINJ2, HCN3, RARB, NEURL2, MANEA, SYNPO2, MIR4458, SUV39H1, ZNF813, UFSP2, SMO,
TNFRSF6B, TRIM43B, ADCY5, FNDC9, POLL, SH3GLB1, TRIM5, ACTL7B, CLEC10A, CCER2, OTULIN, SFI1, AK2, LRRC36, MIR216A, ZNF438, SCARB1, PLPPR3, LEFTY1, PPP1R3C, ANXA5, RHBDL3, NIF3L1, PRDX3, ANGPTL6,
FASN, UGT2B10, STOML1, GRIN2D, MIR4769, CACNA2D2, ABHD16B, PPIL4, SIGLEC10-AS1, MIR4323, TSPAN32, ZNF595, PHB1, TMX2, GCNT1, ADCYAP1, SLC43A3, PCK1, MIR10B, MIR4742, TMC4, CENPN, MAP3K4, C19orf53, P2RY14,
CDCA3, PSG2, SPATA31A3, OR11H2, GZMK, SLC25A20, SLC9C2, LRRC3, MIR548F4, MIR5007, HSD17B3, SNRPN, CLASP2, CEP89, MIR7852, ZNF554, COPS5, CDC16, SH3BP5L, ADPGK, MIR450A1, RHOV, AFF1, DYNC2I2, MIR3977,
PRAMEF10, BANF1, FANK1, NOTCH2NLA, ZNF550, RAPGEFL1, PKP1, DNTTIP2, CPSF6, NUGGC, ING5, POU2F1, TGM6, ZNF680, STC2, SPOPL, NFATC1, XCL2, TMEM219, OR4E2, NSMF, DYRK1B, OR5I1, CNIH1, COLQ,
SAMD1, SIK1, NRCAM, TDRKH, DAPK3, ADAM15, JAK1, FOXN4, MIR376C, GPR84, KRTAP13-3, SPATA45, ST8SIA2, SOD3, MIR4673, BRICD5, SEMA4C, MIR664B, CIAO2A, NES, ZBTB26, FAM114A1, MZT2B, IGF2BP1, GPN1,
NDUFB4, ZBTB34, C19orf48P, DGKA, QTGAL, PWWP3B, SELENOO, RPAP3, ANKMY2, FLNA, TYRO3, RAB34, CHPF, RHOJ, SEMA3D, PPIAL4E, MIR3660, AFG3L2, PTPRF, VPS37D, ERN1, LOC100289561, SLC4A7, MIR8064, STK11,
SMIM12, SLC51B, FOXA3, LYSET, PRELP, OR2T8, RTN4RL1, MIR1236, MAT2A, ARHGAP44, MIR6894, SASS6, CEBPD, TBC1D22B, ATP2A2, RAB40C, RTCA, AHI1, PRKX, AXIN2, CALCOCO2, WFDC10A, SMARCA2, SMS, MESP1,
KIAA1958, REM2, NOL3, AGAP1, GBX1, KRT27, YEATS2, ACOT7, OCIAD2, L2HGDH, CIC, WDFY3, RMP24, CENPB, FGFRL1, OR5D13, B4GALT1, RPP25, STMN3, IL17RA, FOXN2, PRPF40A, CEND1, RPL39L, POU3F3,
GEM, YWHAQ, NALF2, CLCC1, OFD1, CD46, EXOC7, PCIF1, SORCS3, FHIT, LRRC10, TWF2, VRK2, MIR4497, ZNF677, F2RL2, TREX2, RBBP5, CDC40, SMARCC2, SACK1G, LPIN2, ROS1, RNF224, KLK7,
RBM33, MIR2052, TMEM45B, FAM120C, ANXA3, MIR32, NUP62CL, ASCL2, MIR7974, DCAF8L2, MIR508, LGALS3BP, ALG13, NUP153, DNASE1L1, FMO2, PLBD1, U2AF1, CHIC2, CCDC177, ZNF436, MIR4279, USP48, CA14, EID2B,
OR4C11, ADRA1A, OSMR, GFER, NR2E1, F8A1, APOBEC3D, EIF2S2, CDHR4, PUS7L, PCNP, TTC12, PSMG1, PITX2, CKLF, TTL, IL1RAPL2, OR1D2, C11orf21, THSD4, MCOLN1, BTBD9, DOCK10, WRAP53, ST7,
MAP3K10, CHMP5, TP53I3, METTL5, AFM, MIR30B, RFX7, ASIC5, MIR424, CIMIP7, NPRL3, IGIP, RAD1, HHIPL2, SCFD2, HAVCR1, NKX1-2, FYN, ZNF630, SRM, F2, MMP25, ARIH2, CD59, ARMC5,
PIR, KBTBD13, MIR449B, ZNF786, COMMD3, PLAAT5, MIR3149, STAR, C11orf68, RUBCNL, FLT3, NGDN, VAMP2, UQCC2, MIR548AJ2, ZNF317, NCDN, EGR1, BCS1L, MICAL3, STRAP, AP1M1, MIR4283-1, NOG, MIR7-2,
FCRL2, UBE2G2, SLX4IP, SMG1, MIR4488, MIR3609, TMPRSS13, SLC10A4, SMN1, GABARAP, RFX1, MAD2L1BP, ID4, NR2C2AP, HSPH1, KCNN4, MUC15, MIR1587, FLNB, SLC6A19, TNNT2, RGP1, HES1, MIR4695, GLRA3,
CRX, SAMD11, GOT1, TPSD1, IL38, CAPN10, C11orf71, MIR4793, GNB2, FGD5, GPBP1L1, MYORG, TSC22D2, UGT3A1, PCDHA1, OR10Z1, CAPN5, HIVEP3, OR56A3, TIAL1, DAD1, PTPRN, ARGFX, MIR6869, OR10K2,
SEPTIN11, ACAP2, SMARCC1, STK26, FBXL6, OR2T11, CAPNS2, LILRB3, PIGZ, LYZ, TBL1Y, IL2, DMAC2L, KAAG1, RPS12, PLAG1, SAP30BP, RAB3A, WDR55, CFAP157, MAPDA, IKBKE, MIR659, STX4, ANGPTL8,
TCEA3, MIR630, NXPH3, OR2T4, ZNF771, GSK3A, TOB1, CALML5, TTC39C, MIR191, TALDO1, MIR378D2, CAP1, RAMP2, POLR2G, TARDBP, CCDC17, KRT6B, SERP1, SLC44A5, CYB5B, MIR4318, NID2, TBX5, TARBP2,
XRCC3, USH2A, C4orf51, OR2H2, CD80, NECAB2, H4C2, LY6G6C, MIR638, ATP8B1-AS1, NCCRP1, TMEM218, PTH, PIP, MIR302F, MSI2, KHDC1L, LGALS9C, PRB2, DUSP5, SAMD3, SOFU1, RNGTT, MDGA2, DOCK5,
HSPE1, NR1H4, CLEC9A, PIGB, HSPD1, USP19, CCDC191, FERRY3, COXFA4L3, SHISA6, CHAF1B, DNAJB5, VRK1, KRTAP1-1, IGFL4, MIR1288, STARD6, ANK3, NMI, PIK3AP1, HGH1, DNAJC9, BIRC6, CYP2E1, KRT77,
PTPRB, WSB1, PTH2R, ZNF341, USP24, ZBTB2, KRTAP4-7, RAB9A, SLC1A2, IGFBP5, PRSS3, ZNF768, PSMD2, KDM4E, AGAP11, TMED9, RNF114, PHETA2, MRPS28, DNAH3, KCNRG, GLP1R, DPEP3, ANKRD42, MIR371B,
SENP1, GIMAP8, AKR1C2, MPST, F5, SLC6A14, PSMC6, EVC2, PARP12, ARL16, POR, BCL9, PGGHG, SOX8, AKAP12, PDE6A, ENPP3, CFAP300, SERTAD4, BEST3, PDK4, CDX2, ITGA9, CCDC51, C20orf96,
P3H4, LCE1A, OXT, ADAM29, ENOPH1, ALOX12, CHCHD5, LCOR, CPB2, PADI6, CPEB4, SRGAP2D, HMG20A, ELMO1, SRRT, ZNF322, SGPP2, SRGN, NMNAT2, ZNF655, EVA1B, USP27X, UGCG, MIR4718, NKX2-5,
RTL1, TMEM121, ZNF468, ZNF385B, RAB5B, DVL3, NR1H2, NLRP4, GAS8-AS1, TMCO2, MIR4505, PRPF38B, NUP85, GOSR2, LELP1, CD276, KCTD3, PLPP4, GFRA2, TRPM7, CENPQ, MTIF3, TRMT44, KYNU, TXLNB,
OR2H1, SLC28A3, METTL25, PCMTD1, PDE4B, RABGAP1L, TEKTIP1, ECD, PATL1, ASB3, MIR616, MIR3118-2, SERPINB2, PHLDB3, ARNT2, ZNF462, NEU2, AZIN1, BCHE, LRTOMT, GPX8, MIR3115, XPNPEP2, ZNF114, TPI1,
SLC2A13, DEFA1, MRPL40, PABPC3, GCNT3, CTSL, TEX9, MIR3654, NUDT7, CTPS2, COL25A1, LYPD6, CPA5, BEST2, CEP112, ERI3, LCP2, USP49, RAD51, MAGEF1, IQCH, ENY2, GOLPH3, UBA5, PAN2,
KCNE2, SHISAL2A, RHNO1, MIR4712, UBE2T, IMPDH1, BARD1, APOBEC2, PLCH2, MIR198, SCLT1, MAPKBP1, ARL5C, CFHR1, PITX3, BAAT, WRNIP1, NHLH1, LCE1D, KRTAP4-5, ASH1L, MIR378H, MIR4632, DCTN1, MIR4688,
MIR20B, ZDHHC8, RNASEH2A, CAPN1, SLC16A12, ZFP91, PHF20L1, HLA-F, MIR1286, ARC, CHEK1, HFM1, CD33, SMIM14, MIR6745, CREB3, NDUFS5, MIR6884, KIF2A, CILK1, PCP4, PUS1, HCRTR2, MIR599, IFNGR1,
ZNF335, LONP2, GLIS3, EDEM3, DYNC1H1, A1CF, FEZF1, MS4A6A, LRP6, MYL4, NDUFB7, CSGALNACT2, ZNF461, ASB1, GTF2H2C, C1QB, MLLT11, DRC1, ABHD5, B3GALT2, ACACB, TAF7, C8orf33, ASS1, TRABD2B,
HES6, MIR571, STIL, NTPCR, PHEX, FZD10, DCXR, PMCH, KIF27, RASGRP4, WDFY2, VIP, MECR, PATJ, MRPL16, RSAD1, CLDN20, POT1, AP3S2, AUNIP, MIR6089, H2AC6, MIR5681A, RNF168, IL27,
TMIGD2, DDIT4, RNH1, MIR938, LSM3, ILDR2, DCUN1D4, MYLK4, MIR6846, MIR6721, CCDC42, ZNHIT3, MAFG, MIR874, PHLPP1, KLHL14, KHK, N4BP2L2, CXorf65, MIR3939, TOP2B, EXOSC9, IL36B, MPPE1, MAP3K12,
ANKMY1, MIR337, DIP2B, TSNAXIP1, ING4, TUBB2A, MIR200C, CCDC146, SNAPC3, R3HDM1, CHTF8, ARFGAP1, SLC30A4, PPRC1, RANGAP1, AKR7A2, LAMC3, MIR4330, RERGL, FRG2C, MIR26B, OR1G1, FBXW8, KIAA1755, PPM1B,
TMEM212, MARCHF9, C6orf120, MRPL19, MAMLD1, MIR92A1, CATSPER3, ZNF546, GRID2IP, RUVBL1, ATP2A1, SGMS1, PBX1, NRBP1, OVOL3, HLA-E, CIB4, STIMATE, MFAP5, PYROXD1, SCN10A, CHST3, AWAT2, MIR1302-1, MTMR1,
IFI6, PHF14, GPM6A, MVK, HSD17B12, HDGF, SMIM8, MTFR1L, PADI3, STYX, CD37, YBX1, LINC02694, MIR6878, POLR2M, STBD1, CFAP96, TENT2, MIR4263, LMO7, MIR1272, CLEC1A, CXXC4, MIR7973-1, TMEM86B,
RRP15, TIAM1, RLF, SYT10, CPLX2, ITGBL1, EPHA6, JMJD8, TSPAN17, UBL4B, QRFPR, CCDC125, MTX1, AGFG1, FABP2, FCGR2B, TPT1, TMEM62, STAG3, MIR1183, OR9Q2, RIMS4, SUGP2, EXOC8, ZFP82,
GATA6, ZC3H15, MDGA1, HCN1, MIR2116, TEX261, ASAH2, MIR4740, ABL1, ATG16L1, DRP2, CCL18, SERPINI2, OR6F1, MED27, KLRF1, RNF103, DEFB115, PRADC1, RBMY1B, SLC13A2, OR8B12, MIR196A1, MIR93, MIR136,
PPCDC, R3HDM2, KAT6B, KCNIP1, PLA2G2F, PRSS35, CCT7, SLC38A1, PPTC7, RFPL4AL1, CLXN, NECTIN1, TRIM24, WBP11, MSANTD1, MIR1204, MIR4537, MIR20A, ARL6, MIR423, SRARP, OR10AG1, C2orf42, C1orf141, TEX14,
ANAPC1, MITF, SPATA31J1, TIMM8A, C15orf32, NPC1, HEPN1, GTF3C1, TBC1D26, MPC1, PLPP1, SCARA3, TP53I11, SNX33, SCGB1D1, AURKAIP1, MAPK7, EQTN, TTC14, DLGAP1, DGCR8, PAPPA2, EIF4A1, CYREN, LAMA5,
ATP9B, ROM1, KIF12, EIF4E1B, SEPTIN3, CARF, CTAG1B, B3GALT4, AP4M1, PI15, ST6GALNAC4, C19orf84, MIR548AX, RYR1, TMCO5A, SDF2, RNASEL, PTPMT1, MAP3K2, PSMD7, POTEB2, LINC01599, BAP1, MIR613, PHC3,
DKC1, CEP19, LOXL1, FBXO3, RS1, PADI2, SPART, ELOA3BP, RFESD, UBTD1, FRZB, SH3BP1, FLYWCH2, ARL2BP, ZNF700, COL9A1, OR2AP1, CXCL16, ACTL6A, ICAM2, PARVB, STARD7, HOXA13, AAR2, FGD2,
CYP21A2, OR1J4, ARL13A, AP4S1, KIF24, GPR135, PIP4K2B, MYMK, METTL1, MRPS27, OSGIN2, MIR621, WHR1, SNUPN, MIR3683, INSYN2A, MIR199B, CNGA3, TIMM23, ERAP1, ZWILCH, ZNF597, PTRHD1, CHLSN, MIR4258,
TULP2, CCDC73, KRT36, TRMT1, HIF3A, BCAT2, LHFPL1, RNF10, MIR2681, ARMS2, GRB14, CIAO1, AMIGO2, NDRG3, RNPEP, IFT20, GJB3, MIR33A, ATG3, CCT3, IQCJ-SCHIP1, MRM1, RAD21, MIR802, ELMOD1,
PSMA2, SRSF2, TULP4, CST2, DEFB112, ZBTB7C, PTP4A2, RNF157, ZNF785, CCDC181, NKX2-8, HSPG2, ANXA11, MARCHF4, ATP6V1C1, INHBE, STAT5B, TMEM236, CDH16, PDE12, MIRLET7C, MIR4483, SGO2, IRF9, EBNA1BP2,
A2ML1, MIR4662A, BMP5, METTL22, ABRAXAS2, MIR6847, RABEP1, FUOM, MIR374B, IGFL2, SNRPB, ANPEP, COL2A1, KIAA1549, ZNRF2, GNPTAB, BCKDHA, SPHK2, ADCY6, VCAM1, TRNAU1AP, MIR4787, LDLR, SPRR1B, MIR451A,
ZNF397, HMGCS1, CST6, DEFB136, TRIM4, DOCK3, HBB, MPHOSPH8, HLX, MORF4L2, GRPR, MIR450B, XKR9, TCF20, ERVV-1, ST6GAL1, LRRC41, APOB, MED11, LCE2B, FZD4, NXT2, KCTD12, OR6B2, NUDT4,
MRE11, CCDC124, FKTN, SRSF9, ILKAP, SUDS3, FGF3, ZG16B, ZNF445, MIR1298, IL4I1, CENPH, RPS6KA4, YAP1, ELP6, TMEM168, CPT1B, BCAR1, CYP24A1, KRTAP5-10, ARK2N, PRICKLE2, SMARCA4, BTN2A1, OPN3,
MIR4449, CHST2, COL4A2, SORBS1, MIR30D, MIR4735, GNRH2, NELL1, KCNMB3, ABO, ESYT1, MIR34C, BTF3, CFAP47, NOTCH1, TSNARE1, GPS1, MEAF6, BRD1, DTYMK, GGNBP2, CIMAP1D, DTNB, KCNS1, AMIGO3,
ETNK1, CHD3, CPOX, POTEC, PROM2, ERMAP, SF3B1, MRPL28, ENPP5, SYTL2, TEP1, MIR7854, URM1, MTRNR2L2, UBE2U, IFI16, FGGY, CDC37, GALNTL6, SOX3, CCDC171, ZFP62, TRPC5, PIK3C2B, GPR35,
IL3RA_X, ZNF658, MIR8055, POLA2, SCAND1, CCDC137, MIR4788, CCZ1, IFITM2, SUSD3, IVL, XCR1, CAMKK1, PRKDC, FYCO1, CNBP, FOXI1, HPSE, ZCWPW1, IL10, ERP44, G6PC1, PTGER4, MIR8071-1, ADPRHL1,
MYBPHL, SDC4, DDX25, CNGA4, PREP, SUPT20HL2, POLE, MTA1, PRKCG, C15orf61, PTK7, TAAR8, TCHHL1, ANKRD33, NADK, C17orf78, WWC3, MIR92A2, CERK, STAT3, PDZRN4, YTHDF2, TOMM7, ACKR2, C2CD4B,
OR6C6, EFNA4, GLCE, ATP23, DNAAF9, DUSP15, CD70, THAP12, ICE1, STARD3, CGGBP1, MEF2A, CRADD, NUTF2, PRAMEF5, SPATA9, KANK1, ZNF451, MIR8061, PNMA1, TSEN34, PBDC1, KREMEN1, CPLX1, ALDOB,
DSG1, H4C3, CHRNA6, CCDC159, INHBA, MUSK, EP300, UBQLN3, SNRPD2, NDFIP2, FBXO28, MTNAP1, POLR1E, PYCR3, LTB, ADK, TAS2R1, GNL3, MINDY3, INTS6, VWC2, OR11A1, BTBD8, LYPD4, FAHD2B,
NPTN, KAZALD1, L3MBTL3, PTPN23, GLRX3, KCNN2, RPL3, FOXF2, RNASE1, SYNM, FHIP1B, EEF1G, DNAAF8, DNAJC11, SEMA6A, JAM2, TMSB4Y, HINT2, MPP7, TLX1NB, MIR512-1, MIR5787, CRHR2, ARHGEF10L, DHDDS,
NCAN, MIR146A, PRR14, MIR550A3, DDB1, DNMT3A, TRARG1, STEAP1B, PDE8A, RAB11A, TMEM217, BCAS2, EIF3G, CHML, MAPK15, DLK1, PNN, GAGE10, RALGAPA2, MIR4705, NSUN4, MIR6863, KDM4B, SEC63, VPS54,
PROM1, DMAC2, GPR146, TRIM64B, RNF212, STYXL1, H4C1, CPLX3, BICDL2, TSPYL6, DEDD2, ISG20L2, TJP1, RBM25, BRWD3, DNTT, PTBP1, MIR4329, MIR1185-1, MIR15B, SPARC, LMF2, ACTL6B, SDF4, OR10J5,
OR7C1, RBM38, LCA5L, CHRM3, ALPG, MKS1, RANBP3L, LPAR3, NIPA1, SLC10A6, DOCK8, SOX11, PLAAT1, LY6K, ACP3, MIR6779, APBA2, BOD1L1, BAIAP2L2, MIR1247, HCAR3, PATZ1, NHSL2, H2AC15, TAGLN2,
NMUR2, ANK2, MAOB, OR7D2, PNP, PDIA4, PPIL3, AIDA, HILPDA, PPCS, POLRMT, SCGB1D4, CERS5, FAF1, TBC1D21, TYW3, AMPH, GADL1, TBKBP1, TMX3, CASP6, PTGES3, RAB5IF, NWD2, HLA-DQA1
